Gene list: BE-50-RK99_1uM
Species: Homo sapiens
Database: Harmonizome dataset NIBR DRUG-seq U2OS MoA Box Gene Expression Profiles
Description: Dose=1uM, N-(4-tert-butylphenyl)-4-(isoquinolin-7-yl)isoquinolin-1-amine (Novartis, 11711142)
Link: https://pubchem.ncbi.nlm.nih.gov/compound/11711142
Set type: drug perturbation
Association: gene-drug perturbation associations by differential expression of gene following drug perturbation
Measurement: gene expression by RNA-seq

Increased expression (105):
EIF4EBP1, RPS18, UPP1, ATF4, RPLP2, SLC3A2, BLVRB, DDIT4, PHGDH, SLC1A5, LARP6, RPS5, TRIB3, RPS9, ECI1, FTL, RPL8, CHAC1, SESN2, FKBP1A, EIF1, RPL18, NUPR1, PYCR1, RACK1,
MTHFD2, MRPL13, RPL18A, ASS1, GPT2, PFN1, RPL28, GSTP1, SHMT2, NME1-NME2, CEBPB, RPLP1, RPS19, EIF3C, EEF1D, RPL19, RPL15, RPS2, PCK2, FAU, SURF1, RPL13A, HAX1, SLC48A1, RPL10A,
PRRX2, NME1, NENF, MZT2A, DHPS, RPLP0, SERF2, RPS14, PRDX5, RPS11, TMEM255B, TIMP1, CCND2, ABHD14B, TXNRD1, FKBP9, COMT, OLAH, SUN3, RPS10, CDC42EP1, KCNG1, RRP9, POLR2I, FUT1,
YBX1, SNRPD2, GPX4, FTH1, RPL35, FGF21, TSPO, MZT2B, PABPC1L, GDF15, RPL29, FAAP20, DRAP1, RPL38, OSCAR, LONP1, APRT, UCK2, JTB, RPL14, EIF3G, RPL36, JDP2, INHBE, CTNNBL1,
SPNS3, RPS15, RPS16, AIMP2, LY6E

Decreased expression (43):
ERG28 MAGED1 TPM1 FDFT1 FADS2 REXO2 SCD KRT75 SDF2L1 GLS2 MSMO1 EDN2 JPT1 GSN ANXA2 PGK1 DHCR7 LMBR1 ARL4C PDLIM1 LAMTOR4 DNAJB1 CALR CXCL14 SMIM29
S100A2 TUBB6 PFDN1 NES S100A4 KRT17 IDI1 RRM2 SOAT2 TUBB4B LRRN1 MAPK1IP1L CCL26 SEMA3B HSPA1A DNAJB2 ALDOC ANXA6
